Organism: Homo sapiens
Source: Enrichr library L1000 Kinase and GPCR Perturbations
Set type: genes differentially expressed after knockdown, knockout, mutation or overexpression of the named gene
Resource: https://clue.io/

Up-regulated or higher (300):
WIPI2, FER1L4, FURIN, G0S2, NFIB, GJD2, DUSP21, DUSP7, PRO2964, CLTB, RAI14, SPIN2A, CEP250, HES2, UBXN7, ALDH1L1, LINC00260, ARHGAP24, GP9, PRKN, ETF1, KRT33A, BTBD7, CNOT1, KIR2DS3,
KIR2DL3, AP2S1, LOC100131825, NECTIN3, WDTC1, CNPPD1, CCL25, FDPS, SNAP91, NCR1, SBNO1, PDCD11, WDR25, LLGL2, FFAR2, ZC3H7B, CNOT4, PSG6, EPB41L1, TNIP2, ETV2, SYNGR3, DCAF15, MGAT5, NCR2,
RRS1, MYT1, UPF2, AAMDC, TTLL7, CSF2RA, TPSG1, CPLX2, RPLP2, SNAP25, IFNA1, MVP, DHX32, KIF26B, GPR173, ACTL6B, MED27, KRTAP1-1, RANGAP1, P2RX2, GRK1, ZNF250, ZNF280B, RPL7A, RPL9,
INTS1, ANGPTL2, UBE2D3, SEMA7A, BICRA, SLC35A3, KLHDC2, ABCC5, LGALS4, RPL6, KCNJ9, RHBG, TAF1, PRDM11, HNF4A, FOXN1, TTC12, ADAMTS13, FARP2, IBA57, CACNA1F, OR1F2P, KIR2DL4, PPP6R1, THRA,
SAMD4B, SLC52A1, PCDHB17P, PITPNM3, TAAR5, PLLP, LMTK2, LRRC75B, HCG4B, BICC1, CLDN9, PIGB, OXLD1, ARFGAP2, TNN, ZNF221, HLA-DOA, SYT12, PQBP1, MCM6, STK38, BTNL3, KCNH1, CASZ1, HOXD12,
CCDC40, H1-5, PTCRA, NFYA, NOL3, IP6K1, TULP3, STXBP2, ST3GAL4, APCS, GCM2, TMED1, ZSWIM1, KLHL1, CACNG5, B9D2, SYT2, LARGE1, DGCR6L, SLC36A1, ACHE, TRIM2, ELP6, MXRA8, CHMP6,
LOC389906, WIZ, RS1, LINC01711, NOSIP, RAB40C, PIK3R2, CFAP45, PUF60, MYH14, IFT27, HDAC11, PCDHGA10, CCDC30, PRPF19, ERLIN2, KATNB1, FOXJ1, RAP1GAP, YWHAQ, ZER1, UBE3B, CDKN2A-AS1, TUBGCP2, SLC5A2,
KHK, PKD1L1-AS1, PRAMEF12, WDR5B, HOXC5, SUV39H1, COQ8B, OR1G1, ABCC8, DPYS, PEX11A, RNF38, HTR4, COL16A1, NIPBL, B3GALT1, PDE4C, IFT122, MTMR3, PLA2G2E, AVPR1A, GPR88, ETV3, GEMIN7, GRM8,
NDUFS4, XCR1, RAPGEF2, SBF1, VIPAS39, GRIN1, AVEN, PRDM12, GRTP1, SCIN, H2AX, KCNA10, KRTAP1-3, HSD11B2, FAM120C, ILKAP, CCT2, MAPKAPK2, SLC12A4, ALDOB, CTDP1, GATB, IL3RA, ACADS, DCAF4,
MMP15, TOR3A, C1orf35, CDHR1, ZNF16, TRAPPC6A, CBLB, ADH1C, TMEM222, ALOXE3, NUDT18, CRYBB2, MOK, RUVBL1, GCNT4, APC2, SP140L, KDM5C, FGF16, CTRB2, PCDHGA1, GPR143, MEAK7, RUNX2, DRD2,
CCDC15, ZNRF4, TEX28, SLC16A10, FMO3, BRSK2, PPIEL, ANAPC2, CACNA1B, ZFP2, EZH1, GRIK2, GJA9, E2F2, DKFZP434A062, DEGS1, RPL35A, NRL, SIPA1, POLL, NOLC1, CASP10, MRPL2, YOD1, CCDC81,
XRCC6, FDFT1, STYK1, WBP2, PCDHGA3, MYO7B, NTRK3, PGCKA1, RERGL, GTPBP1, H4C7, SPATA2L, TTC19, KYNU, TCP10L, KRT19P2, RUFY1, PPP2R2D, PLEKHF1, BRD7P3, KCNG2, TNK2, H6PD, SLC67A1, EDA

Down-regulated or lower (300):
ACSBG1, ACTL7B, ACYP2, ADAM20, ADAMTSL2, ADGB, AGMAT, ALOX12, AOC3, APBA1, APBB3, ARHGAP11A, ARL6IP1, ARMCX4, ATF2, ATN1, ATP5ME, BAHD1, BLCAP, BLZF1, BRIP1, BSN, BTBD8, BUB1, C2CD5,
CABP1, CACNB4, CADPS, CCDC28B, CCDC85C, CCHCR1, CCL20, CCL7, CCNL2, CD58, CDCA8, CDK5R1, CEBPZ, CEMIP2, CENPN, CHAC1, CHEK1, CHKA, CHMP7, CHRD, CLASP2, COLEC10, COPS7B, COQ10B, CREG1,
CTAGE9, CYP2A13, CYP2W1, DCAF17, DCP2, DCXR, DECR1, DHX16, DHX8, DIAPH2-AS1, DNM1, DONSON, DPF3, DTL, EFCAB6, EID1, EIF2AK2, EIF4E, ENOPH1, EPN3, ERC1, EXOC7, EXOSC9, FAM110D, FAM204A,
FAM90A1, FANCG, FANCI, FBXO42, FETUB, FGL1, FIBP, FKBP1B, FKTN, FPR1, GABBR2, GABPB1, GAPDH, GARNL3, GET1, GFOD3P, GOLGA2P5, GPR162, GPR37, GPRASP3, GSTM1, GTPBP3, GYS2, H3C3, HAB1,
HAUS3, HAUS5, HEATR3, HMMR, HNRNPR, HRH1, HRH4, HSPA13, IARS1, IFNA2, IGFBP7, IL12A, IL12RB1, IL15, IL9, ING2, INPP4A, INTS14, IQCC, ISOC1, JAG1, KATNA1, KCNK7, KDM4D, KIF15,
KIFC1, KREMEN2, LAMC2, LAPTM5, LBR, LBX1, LINC01565, LINC03124, LMTK1, LOC100130331, LOC220077, LOC282997, LOC400084, LYPLA2P1, MAK, MARCKSL1, MARK1, MDFI, METAP2, MIA2, MIA3, MIEF1, MLLT10, MPPED1, MRPL44,
MSH3, MST1L, MTHFD2L, MUC5AC, MYCBP2, MYOG, MZF1, NAGK, NALF1, NCKIPSD, NCOR1, NDUFA5, NISCH, NOL7, NPAS3, NRF1, NRXN1, NSDHL, NUBP2, NUP58, NUP62, NUP85, NUP88, OCRL, OR7E47P,
OTUD3, P2RY1, PACC1, PAN2, PAPOLG, PASK, PAXBP1, PDLIM3, PEX12, PEX13, PHTF1, PIN1, PIWIL1, PLEKHH3, PLK4, POT1, PPP2CB, PPP2R5A, PRKAB2, PRKRIP1, PRM1, PRORP, PRPH2, PSEN2, PSMD6,
PSMF1, PTPRN, QPRT, RAB4A, RAP2A, RAP2C, RBM34, REST, RFWD3, RPN1, RPS24, RRP15, RRP8, RTF1, SACK1E, SCAI, SCAND2P, SCCPDH, SCN2B, SDHB, SEC14L1, SEC23IP, SECISBP2, SGSM2, SH3BP1,
SIRT5, SIRT6, SLC22A6, SLC4A7, SLC6A15, SLC7A1, SMAD6, SMARCA2, SMO, SMU1, SMYD3, SNAP23, SOSTDC1, SPATA2, SPRED2, SPTLC1, SREK1, SSR2, SYT5, SZRD1, TAF5, TAS2R16, TAS2R7, TBR1, TCF3,
TECTA, TERF2IP, TEX11, TGOLN2, TIMM9, TIPARP, TIPRL, TMEM242, TMEM50A, TMEM59, TNFRSF10D, TNP1, TOR1AIP1, TOR4A, TPM1, TPRA1, TRAPPC9, TRIM38, TRIP6, TRO, TRPM4, TSC22D2, TTC21B, TUT4, TXNIP,
UBE3A, UCP1, UTP14A, VAMP7, VIM, VPS13A, VPS45, WASL, WDR6, XIAP, YTHDC2, ZBTB39, ZCCHC4, ZDHHC6, ZNF212, ZNF223, ZNF276, ZNF331, ZNF350, ZNF507, ZNF516, ZNF518A, ZNF614, ZSCAN12, ZZZ3

Gene list: EPHA3 knockdown 96h PC3
